Vancomycin-160 mg/kg in Saline-Rat-Kidney-5d
Rattus norvegicus, Enrichr library DrugMatrix

Set type: genes differentially expressed in rat or human cells and tissues after a compound
Resource: https://ntp.niehs.nih.gov/drugmatrix/

Up-regulated or higher (290):
Per1 Tnc Plcg1 Npc2 Rhoc Nisch Rab11a Capg RT1-DMb Col18a1 Clec4a3 Rab17 Dek Psmb7 Depp1 Sub1 S100a16 Akt1 LOC685548 Myh9 Adam15 Rpl10a Ephx2 Fgf9 Resf1
Rpl13a Rpl23 Rps10 Csrp1 Tubb5 Tmed9 Acy1 Rps7-ps20 Sf3b2 C1qa Cdk1 Ccdc80 Rpl35a Snn Atp1b1 Hexa Dsp Rpsa Fam111a Nedd8 Nap1l1 Skap2 Hnrnpm Fkbp1a Jtb
Itm2c Cebpd Ttyh3 Tyrobp Lsm14a Phb2 Maged2 Nfe2l2 Actl6a Tpt1 Spp1 Npm1 Tmem252 C1qb Rps17 RGD1564906 Eln Clk4 Ostf1 Fat1 Zfp36 Shisa5 Ankrd13c Popdc2 Cxcl11
Glmp Tgoln2 Ldha Calm2 Zfand6 Tarbp2 Rbis Cxcl10 Clu Ndrg1 Emc10 Tuba1b Rbbp7 Ran Eif5 Psmb10 Nid2 Tsc22d1 Jun Hsd11b2 Gpx2 Psmb4 C5h1orf210 Sh3bgrl3 Cdkn1c
Ola1 Pfdn5 Gipc1 Loxl1 Ammecr1l Ifngr1 Arhgdib Nedd4 Rpl29 Cdkn2c Pcolce G0s2 Rack1 Clns1a Hnrnpk Kdelr2 Timm13 Apoe Sult1c2a Hspa8 P4hb Gmfg Tmem176a Tspan8 Atf3
C1qc Rps5 Sparc Hmgb2 Gem Btg2 Rarres2 Cxcl12 Hmgn3 Mrpl17 Cyb5b Ctla2a Tcp1 Tmem14c Ppp1cc Rps6 Lgals3bp Fblim1 Eif4a1 Vdac2 Lcn2 Selenow Rpl39 Lgals3 Rps15
Slco2b1 RGD1561181 Cd63 Tmem50a Cd74 Papss1 Irak2 Sdcbp Dcn Anpep Ahcy Plac8 Cstb Ninj1 Hmgb1 Cggbp1 LOC100910973 Serpina10 H1f0 Ctsh Txnip Etnk1 Ndel1 Golga7 Col4a5
Vim Serping1 Nrep Cx3cl1 Mal2 Slc22a12 Cbfb Mrps33 Usp5 Agrn Pdia3 A2m Uhrf2 Rpl12 Baz1a Col6a3 Itpa Rps19 Ipmk Tagln2 Selenop B3galnt1 Tspan12 Fam76a Psme1
Ints14 Ltbp4 Pnrc1 Kgd4 Clcnka Prdx2 Igfbp5 Copa Rb1 Srsf5 Zfp36l2 Zfp36l1 Slc34a2 Pabir1 Sparcl1 Ankrd10 Ces1c Irf2bpl Cp Ppp1cb Rheb Tln1 Psme2 Thada Ctbp1
Glod5 Selenof Sae1 Anp32e Flna Cltrn Nr1h2 Lrp2 Havcr1 Ctsd Cops4 Marcks Tpm4 Tjp1 Arap1 Rps3a Txndc15 Acadm Ccl6 Gadd45a Lamp1 Lyz2 Anxa1 Gpnmb Dnpep
Znrf1 Uba2 Adamts1 Cdhr5 Polr2g Slc25a25 Sft2d1 Tpp1 Rpl10 Atp5mc2 Ifrd1 Colec12 Use1 Tfam Arl6ip5 Fth1 RT1-Da C1qbp Nptn Slc25a3 Srsf11 Vmp1 Rpl32 Vps25 Plec
Gpx3 Tspan3 Hk1 Psma5 Macroh2a1 Unc93b1 Tmed2 Anxa5 Tagln Pttg1ip Rab11fip5 Ap2m1 Acta2 Ppp1r18 Pnp

Down-regulated or lower (310):
Slc3a1, Pth2r, Macrod1, Acaa2, Ppfibp1, Kiaa1191, Alas2, Ppp2r1b, Pck1, LOC103690178, Bpnt1, Dlg1, Hprt1, Lhpp, Slc7a12, Tst, Tln2, Sumo3, Hadhb, Pah, Gal, Txn1, Arl8b, Wdr83os, Cryz,
Psmd2, Ppp1r1a, Mgat3, Glul, Dusp7, Mrpl15, Atp5f1c, Tmem223, Cox19, Igfbp3, Mif, Mtch2, Gclm, Tmem126a, Pcca, Rnf5, Rida, Nr1h3, Plau, Egf, Washc3, Nfib, Dao, Pccb, Fahd2a,
Ndufa3, Suclg1, Clpx, Slc22a18, Sar1b, Gsta2, Adora3, Bzw1, Bckdhb, Gnmt, Tff3, Ca2, Csad, Hao2, Idh3g, Copb2, Nlgn2, Trappc1, Krt7, Cryab, Ibsp, Ivns1abp, Cpq, Psmd6, Plekhb2,
LOC690109, Pbld1, Rps20, Mrps35, Manbal, Pgrmc1, Nlrp6, Podxl, Creg1, Gbe1, Acss2, Kcna2, Cox5a, Slc22a2, Upb1, Dmgdh, Fxyd2, Bri3, Tmem183a, Atp6v1h, Hspa5, Dgkg, Uqcrc2, Coq7, Coprs,
Ciapin1, Acat1, Nipsnap1, Snw1, Ndufs7, Pxmp2, Nme1, Fn3k, Prodh2, Slc25a10, Defb1, Nat8f3, Klk1b3, Hoga1, Gsta3, Cul3, Slc6a18, Inmt, Bach1, Mrpl42, Rab29, Mrps18b, Atp5pb, Atp5f1a, Hibadh,
Trap1, Tmem147, Smad5, Glyatl2, Sdhb, Rab5if, Atp6v0e2, Vps51, Slc25a4, Palm2akap2, Ezr, Haao, Akr1a1, Cela1, Rpl6, Mrfap1, Ube2b, Mrpl41, Khk, Acadl, Canx, Acsm2, Arf4, Bdh2, Decr1,
Gclc, Fahd1, Stmp1, Ucp1, Ndufb11, Rrp7a, Fbxo9, Dusp2, Ccng1, Atp6v1a, Sert1, Bag3, Kifc1, Mrpl18, Atp6ap2, Slco1a1, Aldh6a1, Fbp1, Cth, Msrb1, Abhd14b, Ak4, Nit1, Lamtor2, Hnmt,
Eif2s1, Ugp2, Eef2, Tmlhe, Wsb2, Iah1, Ttc1, Alad, Pecr, Fmo3, Ivd, Spp2, Ndufb5, Cox14, Pxmp4, Pebp1, Rbpms2, Crym, Folr1, Osgin1, Gatm, Eif5b-ps1, S100a1, Ddc, Dus1l,
Gc, Echs1, Umod, Ldhal1, Arpc1a, Tcea3, Eci3, Aifm1, Pts, Scoc, Tmem50b, Slc4a4, Ldhb, Sdhd, Vdac3, Cisd1, Psph, Galm, Proc, Arid2, Ndufb7, Bkgd, Wdfy1, Ndufaf8, Ethe1,
Grhpr, Ndufa5, Dio1, Cyp51, Mrps24, Tubb4b, Scnm1, Atp5po, Dab2ip, Prxl2b, Prph, Sod1, Psat1, Sptbn1, Gstp1, Park7, Id2, Pgam1, Cisd3, UGT1A6, Atp6v1c1, Hacl1, Hmgn1, Acadvl, Mrps16,
Eef1b2, Ccdc47, Hsbp1, Mrpl16, Cycs, Gss, Nudt16l1, Pyroxd2, Slc27a2, Acaa1b, G6pc1, Rbp1, Pgk1, Timm17a, Hbs1l, Mrpl30, Calm3, Camk2n1, Dst, Grpel1, Commd8, Fh, Copz1, Parp16, Klf9,
Ppp2ca, Cdo1, Cyb5a, Ndufa10l1, Akr7a3, Akr1b1, Mrpl21, Tacr1, Taldo1, Slc17a5, Asic3, Timm21, Eif4g2, Ehhadh, Hspe1, Atp5mc1, Ugdh, Epcam, Hmga2, Calml4, Hacd2, Dpp4, PTHR1, Ak3, Slc6a8,
Gstt3, Gnptg, Lias, Napa, Esd, Pgap6, Gucy1b2, Kmo, Ldhd, Gng13
